CPC002 PC3 24H-kenpaullone-10.0
Homo sapiens, Enrichr library LINCS L1000 Chem Pert

Set type: genes differentially expressed after treatment with a drug or compound
Resource: https://clue.io/

Up-regulated or higher (28):
- ADH5 (alcohol dehydrogenase 5 (class III), chi polypeptide)
- AKAP13 (A-kinase anchoring protein 13)
- ALDH18A1 (aldehyde dehydrogenase 18 family member A1)
- AMDHD2 (amidohydrolase domain containing 2)
- BABAM2 (BRISC and BRCA1 A complex member 2)
- BAHCC1 (BAH domain and coiled-coil containing 1)
- CACYBP (calcyclin binding protein)
- CD68 (CD68 molecule)
- CDC45 (cell division cycle 45)
- CENPN (centromere protein N)
- CHAC1 (ChaC glutathione specific gamma-glutamylcyclotransferase 1)
- CLCNKB (chloride voltage-gated channel Kb)
- CRY2 (cryptochrome circadian regulator 2)
- CYP51A1 (cytochrome P450 family 51 subfamily A member 1)
- FPGS (folylpolyglutamate synthase)
- GADD45B (growth arrest and DNA damage inducible beta)
- INTS9 (integrator complex subunit 9)
- KAZN (kazrin, periplakin interacting protein)
- LOC100170939
- MSH6 (mutS homolog 6)
- NCR1 (natural cytotoxicity triggering receptor 1)
- PPP1R12B (protein phosphatase 1 regulatory subunit 12B)
- PROM1 (prominin 1)
- PRPF18 (pre-mRNA processing factor 18)
- TCF21 (transcription factor 21)
- UCP3 (uncoupling protein 3)
- ZWINT (ZW10 interacting kinetochore protein)
- ZXDC (ZXD family zinc finger C)

Down-regulated or lower (25):
AKT1, RREB1, POP4, ADK, GPR161, RAB4A, HOXB8, DENR, TRIM2, ARHGAP35, SMC1A, CGREF1, ACOX1, HFE, CTTN, PRAMEF11, TBC1D9, ATP2B3, CDKN2D, PPFIBP2, CACNB1, FPR2, TRAPPC6A, ASAP3, FZD1
